Organism: Homo sapiens
Source: Harmonizome dataset CMAP Signatures of Differentially Expressed Genes for Small Molecules
Set type: small molecule perturbation
Association: gene-small molecule associations by differential expression of gene following small molecule perturbation
Measurement: gene expression by microarray

Increased expression (99):
- ITGB4 (integrin subunit beta 4)
- GNAS (GNAS complex locus)
- RPL35A (ribosomal protein L35a)
- SPDEF (SAM pointed domain containing ETS transcription factor)
- PRDX2 (peroxiredoxin 2)
- FGFR3 (fibroblast growth factor receptor 3)
- SLC1A2 (solute carrier family 1 member 2)
- AKAP4 (A-kinase anchoring protein 4)
- PDK1 (pyruvate dehydrogenase kinase 1)
- COLEC10 (collectin subfamily member 10)
- HOXA10 (homeobox A10)
- P2RY4 (pyrimidinergic receptor P2Y4)
- TBCD (tubulin folding cofactor D)
- EFNB3 (ephrin B3)
- EPHB2 (EPH receptor B2)
- SPRED2 (sprouty related EVH1 domain containing 2)
- ISG20L2 (interferon stimulated exonuclease gene 20 like 2)
- PCSK6 (proprotein convertase subtilisin/kexin type 6)
- EGR1 (early growth response 1)
- LMO3 (LIM domain only 3)
- IL12RB1 (interleukin 12 receptor subunit beta 1)
- SSTR5 (somatostatin receptor 5)
- POMT2 (protein O-mannosyltransferase 2)
- AQP3 (aquaporin 3 (Gill blood group))
- DMRT1 (doublesex and mab-3 related transcription factor 1)
- PLLP (plasmolipin)
- H3C2 (H3 clustered histone 2)
- SLC2A9 (solute carrier family 2 member 9)
- SUGP1 (SURP and G-patch domain containing 1)
- PIGR (polymeric immunoglobulin receptor)
- NECTIN1 (nectin cell adhesion molecule 1)
- NME5 (NME/NM23 family member 5)
- GRIK5 (glutamate ionotropic receptor kainate type subunit 5)
- NF1 (neurofibromin 1)
- COL1A1 (collagen type I alpha 1 chain)
- NFATC1 (nuclear factor of activated T cells 1)
- TKTL1 (transketolase like 1)
- PDE3B (phosphodiesterase 3B)
- BCAP29 (B cell receptor associated protein 29)
- DNALI1 (dynein axonemal light intermediate chain 1)
- DES (desmin)
- OR2F1 (olfactory receptor family 2 subfamily F member 1)
- SGCG (sarcoglycan gamma)
- XYLT1 (xylosyltransferase 1)
- PRORP (protein only RNase P catalytic subunit)
- REM1 (RRAD and GEM like GTPase 1)
- TFEB (transcription factor EB)
- MYOC (myocilin)
- HOXB2 (homeobox B2)
- PER1 (period circadian regulator 1)
- PCDH1 (protocadherin 1)
- WSCD1 (WSC domain sialate O sulfotransferase 1)
- ADCY3 (adenylate cyclase 3)
- RAB6B (RAB6B, member RAS oncogene family)
- ABHD17B (abhydrolase domain containing 17B, depalmitoylase)
- GPR22 (G protein-coupled receptor 22)
- ASAP3 (ArfGAP with SH3 domain, ankyrin repeat and PH domain 3)
- ICA1 (islet cell autoantigen 1)
- KRT15 (keratin 15)
- KLF6 (KLF transcription factor 6)
- ATF3 (activating transcription factor 3)
- NDRG2 (NDRG family member 2)
- MEF2D (myocyte enhancer factor 2D)
- GABARAPL3 (GABA type A receptor associated protein like 3 (pseudogene))
- ACKR5 (atypical chemokine receptor 5)
- HTR1A (5-hydroxytryptamine receptor 1A)
- COL5A2 (collagen type V alpha 2 chain)
- ABCC2 (ATP binding cassette subfamily C member 2)
- NOS1AP (nitric oxide synthase 1 adaptor protein)
- INHA (inhibin subunit alpha)
- SBNO1 (strawberry notch homolog 1)
- PTPN21 (protein tyrosine phosphatase non-receptor type 21)
- IDS (iduronate 2-sulfatase)
- PMS2P3 (PMS1 homolog 2, mismatch repair system component pseudogene 3)
- CNPY4 (canopy FGF signaling regulator 4)
- CXCR4 (C-X-C motif chemokine receptor 4)
- MIR622 (microRNA 622)
- ANTXR1 (ANTXR cell adhesion molecule 1)
- RAB3B (RAB3B, member RAS oncogene family)
- ABCC3 (ATP binding cassette subfamily C member 3)
- RBFOX1 (RNA binding fox-1 homolog 1)
- RBMS2 (RNA binding motif single stranded interacting protein 2)
- KLHL22 (kelch like family member 22)
- CLCA1 (chloride channel accessory 1)
- OXCT2 (3-oxoacid CoA-transferase 2)
- COL4A3 (collagen type IV alpha 3 chain)
- TRIM38 (tripartite motif containing 38)
- CEACAM1 (CEA cell adhesion molecule 1)
- ITGAL (integrin subunit alpha L)
- SLC9A5 (solute carrier family 9 member A5)
- KCND3 (potassium voltage-gated channel subfamily D member 3)
- DEAF1 (DEAF1 transcription factor)
- CNTN5 (contactin 5)
- FOSL2 (FOS like 2, AP-1 transcription factor subunit)
- DOK4 (docking protein 4)
- DOCK9 (dedicator of cytokinesis 9)
- SRSF7 (serine and arginine rich splicing factor 7)
- CLIC5 (CLIC family member 5)
- ELAPOR1 (endosome-lysosome associated apoptosis and autophagy regulator 1)

Decreased expression (98):
AARSD1, ABLIM3, ACADS, AFF4, ANXA2P3, ARL15, ARMC6, ARMCX2, B3GNT3, BATF, C5AR2, CCNK, CCNL2, CCP110, CEP97, CYP4F12, DRC9, DUSP2, EDAR, ELOVL4, F2R, FAIM, FAM186A, FER, GADD45G,
GMEB1, GMPR, GUCY1B2, H2AC13, HIVEP3, HMGB3P1, IL22, INPP5J, IPO8, JUNB, KDM5C, KDM7A, KLHL36, LHX1, LIN7B, LMNB1, MAP3K2, MAP3K6, MAP9, MTERF1, MXD3, NIPSNAP2, NLRX1, NOD1, NPY1R,
NUDT18, NXPH4, PCBP4, PCDHA6, PHEX, PITX2, PLA2G4C, PLEKHO2, PODXL2, PPP2R3B, RAB3A, RNPEPL1, RPAP1, RPL10L, SDC3, SEMA4A, SEMA4D, SERPINF1, SH2B3, SIGLEC15, SLC3A1, SMS, SND1-IT1, SPACA9, SPTBN2,
STARD5, THRB, TIMM50, TMEM120B, TMEM121, TRIM36, TTF2, TUBA3D, UNC93B1, USB1, VLDLR, WDR33, WDR91, XDH, XYLT2, ZBTB6, ZNF205, ZNF273, ZNF358, ZNF573, ZNF675, ZSCAN26, ZSWIM1

Set: simvastatin-3340
